Gene list: Trametinib (DMSO_RPMI-7951
Species: Homo sapiens
Database: Harmonizome dataset Tahoe Therapeutics Tahoe 100M Perturbation Atlas
Description: Trametinib (DMSO perturbation in RPMI-7951 cell line (Tahoe Therapeutics)
Set type: drug perturbation
Association: gene-drug perturbation associations by differential expression of gene following drug perturbation
Measurement: gene expression by RNA-seq

Increased expression (100):
VIM, GAPDH, B2M, MT2A, ZNF292, COL1A2, PGK1, NDRG1, HNRNPA2B1, PABPC1, HSP90AB1, PTMA, ANXA2, ERO1A, P4HA1, ENO1, ITGB1, GOLGA4, HLA-B, FTL, SOD2, IFI6, RPS8, CALR, STAT1,
RPS6, MYH9, SEPTIN7, GBE1, PLOD2, TPT1, LDHA, CD109, RBM39, ADM, SPARC, XPO1, HSP90B1, HSP90AA1, EIF2AK2, RPS12, WSB1, EEF2, KDM3A, YBX1, KMT2E, TOP2A, DDIT4, IFI44, TFG,
ARRDC3, SMC4, LMNA, ANLN, GNPDA1, TRA2A, EIF1, RPS19, HNRNPU, NAP1L1, FAM13A, FAM162A, RPL35A, UBR5, RPL11, RPLP1, PCBP2, RBPJ, FBXO32, RYBP, RPL12, HMGB2, PKM, CALU, CENPF,
HLA-A, NUCKS1, INSIG2, DSCAM, PPP1R15A, HNRNPA1, ESYT2, CALD1, ARL6IP1, OPTN, YEATS2, OGA, ZNF148, DNAJC5, NUP58, HOOK2, RPS27A, RTN4, RAD23B, RLF, SERINC1, SPAG9, TPM3, ACBD3, GNAS

Decreased expression (100):
- FN1 (fibronectin 1)
- CDH13 (cadherin 13)
- FRMD4A (FERM domain containing 4A)
- AGAP1 (ArfGAP with GTPase domain, ankyrin repeat and PH domain 1)
- PSD3 (pleckstrin and Sec7 domain containing 3)
- PALM2AKAP2 (PALM2 and AKAP2 fusion)
- EXT1 (exostosin glycosyltransferase 1)
- NAV1 (neuron navigator 1)
- ZEB1 (zinc finger E-box binding homeobox 1)
- ITPR1 (inositol 1,4,5-trisphosphate receptor type 1)
- CEMIP (cell migration inducing hyaluronidase 1)
- PTPRG (protein tyrosine phosphatase receptor type G)
- COL5A1 (collagen type V alpha 1 chain)
- HMGA2 (high mobility group AT-hook 2)
- SLIT2 (slit guidance ligand 2)
- GLIS3 (GLIS family zinc finger 3)
- CD44 (CD44 molecule (IN blood group))
- ASPH (aspartate beta-hydroxylase)
- HPCAL1 (hippocalcin like 1)
- FAM20C (FAM20C golgi associated secretory pathway kinase)
- COL6A2 (collagen type VI alpha 2 chain)
- ZBTB38 (zinc finger and BTB domain containing 38)
- NPAS2 (neuronal PAS domain protein 2)
- EGR1 (early growth response 1)
- ZSWIM6 (zinc finger SWIM-type containing 6)
- NRP1 (neuropilin 1)
- IQCJ-SCHIP1 (IQCJ-SCHIP1 readthrough)
- APCDD1L (APC down-regulated 1 like)
- RFX8 (regulatory factor X8)
- PITPNC1 (phosphatidylinositol transfer protein cytoplasmic 1)
- SH3RF3 (SH3 domain containing ring finger 3)
- IGFBP3 (insulin like growth factor binding protein 3)
- VCL (vinculin)
- TNS3 (tensin 3)
- SLC24A3 (solute carrier family 24 member 3)
- TNNC1 (troponin C1, slow skeletal and cardiac type)
- COL1A1 (collagen type I alpha 1 chain)
- PDE10A (phosphodiesterase 10A)
- GRB10 (growth factor receptor bound protein 10)
- MCTP2 (multiple C2 and transmembrane domain containing 2)
- EML5 (EMAP like 5)
- ACTN1 (actinin alpha 1)
- RUNX1 (RUNX family transcription factor 1)
- ITGA11 (integrin subunit alpha 11)
- EGFR (epidermal growth factor receptor)
- COL7A1 (collagen type VII alpha 1 chain)
- SPRED2 (sprouty related EVH1 domain containing 2)
- ABCA1 (ATP binding cassette subfamily A member 1)
- MAP4K4 (mitogen-activated protein kinase kinase kinase kinase 4)
- MAML3 (mastermind like transcriptional coactivator 3)
- INTS6 (integrator complex subunit 6)
- COL5A3 (collagen type V alpha 3 chain)
- RALY (RALY heterogeneous nuclear ribonucleoprotein)
- PTPRE (protein tyrosine phosphatase receptor type E)
- TOP1 (DNA topoisomerase I)
- NHS (NHS actin remodeling regulator)
- EIF4G3 (eukaryotic translation initiation factor 4 gamma 3)
- VCAN (versican)
- UBE2E2 (ubiquitin conjugating enzyme E2 E2)
- CHST11 (carbohydrate sulfotransferase 11)
- HERC4 (HECT and RLD domain containing E3 ubiquitin protein ligase 4)
- RAI14 (retinoic acid induced 14)
- ZFAND3 (zinc finger AN1-type containing 3)
- ANKH (ANKH inorganic pyrophosphate transport regulator)
- LPP (LIM domain containing preferred translocation partner in lipoma)
- NBEA (neurobeachin)
- ITGA1 (integrin subunit alpha 1)
- SETX (senataxin)
- ABL2 (ABL proto-oncogene 2, non-receptor tyrosine kinase)
- CXCL8 (C-X-C motif chemokine ligand 8)
- BBS9 (Bardet-Biedl syndrome 9)
- BICD1 (BICD cargo adaptor 1)
- DOCK5 (dedicator of cytokinesis 5)
- PDLIM5 (PDZ and LIM domain 5)
- USP34 (ubiquitin specific peptidase 34)
- ZHX2 (zinc fingers and homeoboxes 2)
- ERBIN (erbb2 interacting protein)
- BRIP1 (BRCA1 interacting DNA helicase 1)
- CLMP (CXADR like cell adhesion molecule)
- MTSS1 (MTSS I-BAR domain containing 1)
- ATM (ATM serine/threonine kinase)
- HIVEP2 (HIVEP zinc finger 2)
- CCDC138 (coiled-coil domain containing 138)
- JARID2 (jumonji and AT-rich interaction domain containing 2)
- MMP12 (matrix metallopeptidase 12)
- TWIST2 (twist family bHLH transcription factor 2)
- NF1 (neurofibromin 1)
- SIPA1L3 (signal induced proliferation associated 1 like 3)
- ERRFI1 (ERBB receptor feedback inhibitor 1)
- TEAD1 (TEA domain transcription factor 1)
- SP100 (SP100 nuclear body protein)
- MCL1 (MCL1 apoptosis regulator, BCL2 family member)
- IMMP2L (inner mitochondrial membrane peptidase subunit 2)
- SETBP1 (SET binding protein 1)
- SHC3 (SHC adaptor protein 3)
- PCBP3 (poly(rC) binding protein 3)
- RRBP1 (ribosome binding protein 1)
- LOX (lysyl oxidase)
- CHD9 (chromodomain helicase DNA binding protein 9)
- MAGI2 (membrane associated guanylate kinase, WW and PDZ domain containing 2)
